Bosentan (hydrate)_CHP-212
Homo sapiens, Harmonizome dataset Tahoe Therapeutics Tahoe 100M Perturbation Atlas

Bosentan (hydrate) perturbation in CHP-212 cell line (Tahoe Therapeutics)

Set type: drug perturbation
Association: gene-drug perturbation associations by differential expression of gene following drug perturbation
Measurement: gene expression by RNA-seq

Increased expression (100):
- FAM13A (family with sequence similarity 13 member A)
- HSP90AB1 (heat shock protein 90 alpha family class B member 1)
- KDM3A (lysine demethylase 3A)
- HSP90B1 (heat shock protein 90 beta family member 1)
- PRRC2C (proline rich coiled-coil 2C)
- MEF2A (myocyte enhancer factor 2A)
- FNDC3B (fibronectin type III domain containing 3B)
- NRG1 (neuregulin 1)
- PTMA (prothymosin alpha)
- DST (dystonin)
- HNRNPU (heterogeneous nuclear ribonucleoprotein U)
- SPAG9 (sperm associated antigen 9)
- OGA (O-GlcNAcase)
- NPM1 (nucleophosmin 1)
- CCDC47 (coiled-coil domain containing 47)
- LPP (LIM domain containing preferred translocation partner in lipoma)
- DDX1 (DEAD-box helicase 1)
- AKAP12 (A-kinase anchoring protein 12)
- BBX (BBX high mobility group box domain containing)
- CANX (calnexin)
- NIPBL (NIPBL cohesin loading factor)
- P4HA1 (prolyl 4-hydroxylase subunit alpha 1)
- LUC7L3 (LUC7 like 3 pre-mRNA splicing factor)
- NPEPPS (aminopeptidase puromycin sensitive)
- GOLGA4 (golgin A4)
- UBR5 (ubiquitin protein ligase E3 component n-recognin 5)
- KCNMA1 (potassium calcium-activated channel subfamily M alpha 1)
- CD46 (CD46 molecule)
- NAP1L1 (nucleosome assembly protein 1 like 1)
- HNRNPDL (heterogeneous nuclear ribonucleoprotein D like)
- DYRK1A (dual specificity tyrosine phosphorylation regulated kinase 1A)
- PGK1 (phosphoglycerate kinase 1)
- HSPA5 (heat shock protein family A (Hsp70) member 5)
- RAD51B (RAD51 paralog B)
- BNIP3L (BCL2 interacting protein 3 like)
- HIVEP2 (HIVEP zinc finger 2)
- ENO1 (enolase 1)
- MXI1 (MAX interactor 1, dimerization protein)
- RPL23 (ribosomal protein L23)
- HELZ (helicase with zinc finger)
- HNRNPH1 (heterogeneous nuclear ribonucleoprotein H1)
- EIF3E (eukaryotic translation initiation factor 3 subunit E)
- TTC17 (tetratricopeptide repeat domain 17)
- FBXL20 (F-box and leucine rich repeat protein 20)
- MBD5 (methyl-CpG binding domain protein 5)
- RPL37A (ribosomal protein L37a)
- HIP1 (huntingtin interacting protein 1)
- ZNF148 (zinc finger protein 148)
- SF3B1 (splicing factor 3b subunit 1)
- KMT2C (lysine methyltransferase 2C)
- KLHL24 (kelch like family member 24)
- CUX1 (cut like homeobox 1)
- RAD23B (RAD23 nucleotide excision repair protein B)
- MYH9 (myosin heavy chain 9)
- WDR45B (WD repeat domain 45B)
- XPO1 (exportin 1)
- EGLN1 (egl-9 family hypoxia inducible factor 1)
- LRFN5 (leucine rich repeat and fibronectin type III domain containing 5)
- GULP1 (GULP PTB domain containing engulfment adaptor 1)
- HNRNPA1 (heterogeneous nuclear ribonucleoprotein A1)
- TMF1 (TATA element modulatory factor 1)
- ZFAND3 (zinc finger AN1-type containing 3)
- AKT3 (AKT serine/threonine kinase 3)
- USP37 (ubiquitin specific peptidase 37)
- PLOD2 (procollagen-lysine,2-oxoglutarate 5-dioxygenase 2)
- FAM162A (family with sequence similarity 162 member A)
- HSPD1 (heat shock protein family D (Hsp60) member 1)
- N4BP2L2 (NEDD4 binding protein 2 like 2)
- PNISR (PNN interacting serine and arginine rich protein)
- SREBF2 (sterol regulatory element binding transcription factor 2)
- GARS1 (glycyl-tRNA synthetase 1)
- DNAJC13 (DnaJ heat shock protein family (Hsp40) member C13)
- KTN1 (kinectin 1)
- TNRC6B (trinucleotide repeat containing adaptor 6B)
- SEC31A (SEC31 homolog A, COPII component)
- CDC27 (cell division cycle 27)
- EIF4B (eukaryotic translation initiation factor 4B)
- NCAM2 (neural cell adhesion molecule 2)
- EIF3A (eukaryotic translation initiation factor 3 subunit A)
- HERC4 (HECT and RLD domain containing E3 ubiquitin protein ligase 4)
- PIAS1 (protein inhibitor of activated STAT 1)
- PAPOLA (poly(A) polymerase alpha)
- NUCKS1 (nuclear casein kinase and cyclin dependent kinase substrate 1)
- NREP (neuronal regeneration related protein)
- WRN (WRN RecQ like helicase)
- MYO9A (myosin IXA)
- IGF2BP2 (insulin like growth factor 2 mRNA binding protein 2)
- TANC2 (tetratricopeptide repeat, ankyrin repeat and coiled-coil containing 2)
- ITPRID2 (ITPR interacting domain containing 2)
- NAMPT (nicotinamide phosphoribosyltransferase)
- KMT2E (lysine methyltransferase 2E (inactive))
- TARS1 (threonyl-tRNA synthetase 1)
- DPH6 (diphthamine biosynthesis 6)
- SEPTIN2 (septin 2)
- TENT2 (terminal nucleotidyltransferase 2)
- MLLT10 (MLLT10 histone lysine methyltransferase DOT1L cofactor)
- ECT2 (epithelial cell transforming 2)
- NF1 (neurofibromin 1)
- SQSTM1 (sequestosome 1)
- USP34 (ubiquitin specific peptidase 34)

Decreased expression (100):
- IGF2 (insulin like growth factor 2)
- GAPDH (glyceraldehyde-3-phosphate dehydrogenase)
- CD55 (CD55 molecule (Cromer blood group))
- CEMIP (cell migration inducing hyaluronidase 1)
- MAP1B (microtubule associated protein 1B)
- LGR5 (leucine rich repeat containing G protein-coupled receptor 5)
- PLAT (plasminogen activator, tissue type)
- NCOR2 (nuclear receptor corepressor 2)
- ACTG1 (actin gamma 1)
- MEIS2 (Meis homeobox 2)
- CDH10 (cadherin 10)
- ANTXR1 (ANTXR cell adhesion molecule 1)
- ARID5B (AT-rich interaction domain 5B)
- MIS18BP1 (MIS18 binding protein 1)
- SLC38A2 (solute carrier family 38 member 2)
- RBMS3 (RNA binding motif single stranded interacting protein 3)
- PDE4D (phosphodiesterase 4D)
- PLEKHA5 (pleckstrin homology domain containing A5)
- NDRG1 (N-myc downstream regulated 1)
- PKM (pyruvate kinase M1/2)
- PABPC1 (poly(A) binding protein cytoplasmic 1)
- LPIN1 (lipin 1)
- USP36 (ubiquitin specific peptidase 36)
- BRD2 (bromodomain containing 2)
- CADM2 (cell adhesion molecule 2)
- SOS1 (SOS Ras/Rac guanine nucleotide exchange factor 1)
- HAND2 (heart and neural crest derivatives expressed 2)
- TRIM25 (tripartite motif containing 25)
- TBL1XR1 (TBL1X/Y related 1)
- JPT1 (Jupiter microtubule associated homolog 1)
- LOC112694756 (uncharaterized LOC112694756)
- BAZ2B (bromodomain adjacent to zinc finger domain 2B)
- SPARC (secreted protein acidic and cysteine rich)
- PTPRK (protein tyrosine phosphatase receptor type K)
- BMPR2 (bone morphogenetic protein receptor type 2)
- EEF2 (eukaryotic translation elongation factor 2)
- RUNX1T1 (RUNX1 partner transcriptional co-repressor 1)
- HNRNPC (heterogeneous nuclear ribonucleoprotein C)
- PTEN (phosphatase and tensin homolog)
- IGFBP4 (insulin like growth factor binding protein 4)
- TIMP3 (TIMP metallopeptidase inhibitor 3)
- PCDH9 (protocadherin 9)
- ADGRG6 (adhesion G protein-coupled receptor G6)
- TENM4 (teneurin transmembrane protein 4)
- ZEB2 (zinc finger E-box binding homeobox 2)
- PTPRE (protein tyrosine phosphatase receptor type E)
- SH3PXD2B (SH3 and PX domains 2B)
- KLHL13 (kelch like family member 13)
- NRP1 (neuropilin 1)
- MAN1A1 (mannosidase alpha class 1A member 1)
- CSNK1D (casein kinase 1 delta)
- COL6A1 (collagen type VI alpha 1 chain)
- PRSS12 (serine protease 12)
- PIK3CA (phosphatidylinositol-4,5-bisphosphate 3-kinase catalytic subunit alpha)
- BPTF (bromodomain PHD finger transcription factor)
- ACTN1 (actinin alpha 1)
- PLPP1 (phospholipid phosphatase 1)
- LGALS3BP (galectin 3 binding protein)
- AP2B1 (adaptor related protein complex 2 subunit beta 1)
- MED15 (mediator complex subunit 15)
- SMAD3 (SMAD family member 3)
- PHLDA1 (pleckstrin homology like domain family A member 1)
- LYPLAL1 (lysophospholipase like 1)
- CHD9 (chromodomain helicase DNA binding protein 9)
- ZNF875 (zinc finger protein 875)
- SIK2 (salt inducible kinase 2)
- IFI16 (interferon gamma inducible protein 16)
- ADAMTS9 (ADAM metallopeptidase with thrombospondin type 1 motif 9)
- UBAP2L (ubiquitin associated protein 2 like)
- STC1 (stanniocalcin 1)
- ZNF292 (zinc finger protein 292)
- NRIP1 (nuclear receptor interacting protein 1)
- KIF21A (kinesin family member 21A)
- SRRM2 (serine/arginine repetitive matrix 2)
- TP53 (tumor protein p53)
- PTPRD (protein tyrosine phosphatase receptor type D)
- IGF1R (insulin like growth factor 1 receptor)
- SF1 (splicing factor 1)
- KLHL5 (kelch like family member 5)
- B3GALT1 (beta-1,3-galactosyltransferase 1)
- TENT5A (terminal nucleotidyltransferase 5A)
- MAB21L2 (mab-21 like 2)
- P4HB (prolyl 4-hydroxylase subunit beta)
- MICU3 (mitochondrial calcium uptake 3)
- TSC22D2 (TSC22 domain family member 2)
- IREB2 (iron responsive element binding protein 2)
- TPM1 (tropomyosin 1)
- COL4A5 (collagen type IV alpha 5 chain)
- POLR2A (RNA polymerase II subunit A)
- ERCC6L2 (ERCC excision repair 6 like 2)
- RNASEH2A (ribonuclease H2 subunit A)
- NT5C2 (5'-nucleotidase, cytosolic II)
- PLEKHA4 (pleckstrin homology domain containing A4)
- ASPM (assembly factor for spindle microtubules)
- CALD1 (caldesmon 1)
- GLI3 (GLI family zinc finger 3)
- RPL36 (ribosomal protein L36)
- CD36 (CD36 molecule (CD36 blood group))
- GOLGB1 (golgin B1)
- WASF1 (WASP family member 1)
